Organism: Homo sapiens
Source: Enrichr library LINCS L1000 CRISPR KO Consensus Sigs
Set type: genes differentially expressed after knockdown, knockout, mutation or overexpression of the named gene
Resource: https://maayanlab.cloud/sigcom-lincs/#/Download

Up-regulated or higher (246):
ACAT2, ACOT7, ACP6, ACSL5, ACTN1, ADH5, ADI1, AGT, AHSP, AIDA, AK4, ALAS2, ALDH2, ALDH6A1, ALDOC, ALG6, ALOX5, ANP32A, ANXA6, APOC2, AQP4, AQP9, ARG1, ASH2L, AZU1,
B4GAT1, BACE2, BCL11A, BIRC5, BPI, C1R, CA2, CA9, CASC3, CASP2, CCL22, CCNA2, CCNF, CD2, CD3E, CD40, CD52, CD53, CD59, CDC20, CDC42EP4, CDCA4, CDH3, CETN2, CHI3L1,
CHMP6, CHN1, CHPT1, CLC, CNN3, COPS7A, CPA3, CSF2RB, CST3, CST7, CTNNB1, CTSG, CXCL9, CYBB, CYP2C9, DCK, DCXR, DEFA4, DHCR7, DHRS3, DLGAP5, DMTN, DNAJA3, DNMT3A, DUSP22,
EBP, EIF1AY, EIF2AK1, EIF5A, ELANE, EMP3, ENO2, EPB42, EPHB2, EPHX2, FABP1, FADS2, FASN, FCMR, FGFR3, FLOT2, FOXM1, GALNT12, GANAB, GATM, GGH, GIMAP4, GIMAP5, GINS1, GLUL,
GPX1, GSAP, HAUS4, HBD, HLF, HMBS, HMMR, HNRNPL, HP, HSD11B1, IDE, IDO1, IGFBP2, IGSF6, IKBKE, IL1RN, IL2RB, IL7R, IMPA2, JCHAIN, KCNN4, KDM5D, KIF1B, KLF9, KRT1,
KRT13, KRT17, KRT5, KRT6A, KRT6B, LAPTM5, LCK, LEF1, LMNB1, LMO4, LOX, LPL, LRIG1, LTB, LTBP1, LTF, LY6D, LYZ, MAGEA3, MAGEA6, MCM2, MCM5, MICALL1, MMP12, MMP9,
MNDA, MPO, MPP1, MRTFB, MS4A3, MSMO1, MTHFD1, MXI1, MYBL2, NCAPD2, NDRG2, NEK2, NHERF1, NQO1, NRN1, NSL1, NTS, NUCKS1, NUSAP1, OLFM4, PCK2, PDIA3, PFKL, PI3, PIP4K2B,
PIR, PLAC8, PLBD1, PLTP, PMEL, POLE2, PPOX, PRAME, PRDX2, PRF1, PRIM1, PRKCA, PRUNE1, PSIP1, PSRC1, PSTPIP1, PYCR1, RAB13, RAB20, RBP1, RPA3, RPS4Y1, RUBCNL, S100A12, S100A2,
S100A8, S100A9, SCD, SELENBP1, SELL, SERPINB3, SERPINB4, SERPINB5, SET, SIRT3, SLC16A1, SLC22A4, SLC37A4, SLC4A1, SLC6A8, SMAD1, SMCO4, SNCA, SNCAIP, SORD, SOX9, SPCS3, SPINK5, SPOCK2, SPRR1A,
SPRR1B, SRC, SUB1, SUCLG2, TAL1, TBL1X, THYN1, TM6SF1, TMEM158, TMT1A, TPX2, TRMT5, TSPAN5, UBE2C, UNC119B, UQCRC1, USP7, WASF2, ZDHHC4, ZDHHC6, ZNF672

Down-regulated or lower (241):
ABAT ABCA8 ABCB1 ADAMTS1 ADAMTS5 ADCY9 ADGRF5 ADGRG2 ADGRG6 ADRB2 AHR AKR1B1 AKR1C1 AKR1C2 AKR1C3 AMIGO2 AMOTL2 APOD AREG ARHGAP29 ARMCX1 ARMCX3 ASS1 ATP6V0E1 ATP6V1G1
AZGP1 BAZ2B BICC1 BTG2 CAPN2 CASP10 CAV1 CAV2 CCN1 CCN2 CCNG2 CCNL1 CDK7 CDKN1A CDV3 CHGB CLDN3 CLEC3B COL14A1 COL15A1 COL4A1 CRYAB CST1 CTBP2 CTSA
CTSD CX3CR1 CYP1B1 DCLK1 DCN DDAH1 DEGS1 DEPTOR DKK1 DLC1 DNAJC12 DNAJC6 DST DUSP10 DUSP5 EEF1A2 EFHD1 EGR1 EHD3 ENPP1 EPB41L3 EPCAM ESR1 EXT1 FHL1
FHL2 FLRT3 FNDC3B FXR1 GADD45A GALNT14 GAPDH GATA6 GEM GOLGA8H GPNMB GPRC5A GULP1 HDAC9 HERC6 HMOX1 HSPA1A HSPA6 HSPB8 IER5 IFI27 IFI44 IFI44L IFI6 IFIT1
IFIT3 IGF1R IGF2R IL6 INA INPP4B IPO13 IRF7 IRS1 ISG15 JAK1 JMJD1C JMJD6 KCNJ16 KLF6 KLHL41 KLK5 L1CAM LAMB1 LAT2 LGALS3BP LIMCH1 LMCD1 LY6E MAP7
MATN2 MFAP5 MGLL MICAL1 MMP1 MPDZ MVP MX1 MXRA5 MYO1B MYO6 MYOF NEU1 NID2 NOTCH2NLA NPY1R NR0B1 NR2F2 NRCAM NVL OAS3 OSBPL10 OSR2 PABPC4 PAPSS2
PCM1 PDGFRL PEG10 PELI1 PERP PFDN4 PHLDA2 PIEZO2 PIP PLAAT3 PLAAT4 PLEKHM1 PLK2 PMAIP1 PNMA8A PPFIBP1 PPP1R15A PPP1R9A PROM1 PRSS23 PTGER4 PTHLH PTK2B PTPN13 RAB9A
RABGGTB RALA RAP1GAP2 RBPMS RCAN2 REEP1 RET RGS5 RND3 RNF103 RPS27L RSAD2 RSRP1 RTCA RUNX1T1 RYBP S100A11 SAMD4A SASH1 SCG2 SCG5 SCGB1D2 SCGB2A1 SCGB2A2 SCUBE2
SERPINA5 SERPINB2 SFRP4 SGK1 SIX1 SLC1A1 SLC31A2 SLC34A2 SLC38A1 SLCO3A1 SMPDL3A SMPX SNAI2 SNAP25 SPINK2 SRPX STAT1 STS SYT1 TAC1 TENT5A TFPI2 TGFA TGFBR3 THBS1
THBS2 TIGAR TIPARP TM9SF3 TNFRSF10B TSC22D2 TSPAN13 TTC39A TTLL7 TUFT1 TXN VAMP8 VLDLR VNN1 ZDHHC11 ZDHHC7

Set: SPATS2L
